# AP3B1

Organism: Homo sapiens
Source: Enrichr library LINCS L1000 CRISPR KO Consensus Sigs
Set type: genes differentially expressed after knockdown, knockout, mutation or overexpression of the named gene
Resource: https://maayanlab.cloud/sigcom-lincs/#/Download

Up-regulated or higher (245):
ABCB6, ACAD8, ACADVL, ADGRA3, ADI1, AKR7A2, AKT1, ALCAM, ALDH1A3, ALDH2, ALDH4A1, ALOX5, ANGEL2, ANXA6, APLP2, APMAP, APOC2, AQP1, AQP9, AR, ARHGAP29, ARID1A, ASGR1, ASRGL1, B4GAT1,
BAD, BCHE, C4BPA, CCDC47, CCL19, CCNF, CCR2, CD302, CD99, CHD8, CHN2, CHRDL1, CKB, CLSTN1, CLU, CMTM6, CNNM3, CNPY3, COL18A1, COL1A2, COL4A3, COL6A2, COPS7A, COQ2, CPNE1,
CPS1, CPVL, CRLF1, CRYM, CSGALNACT1, CST3, CTDNEP1, CTSH, CYFIP2, CYP2A6, CYP2E1, CYP4B1, CYP4F3, DCAF11, DCLK1, DCXR, DDX3Y, DEGS1, DHCR24, DPT, DPYD, DVL1, EIF1AY, EIF2AK1, ELOVL6,
ENO2, EPHB2, EPHX1, ERBB3, ESR1, FADS1, FADS2, FAM149A, FASN, FBXO5, FCER1A, FGG, FKBP1B, FLOT2, FOXA1, FOXM1, GANAB, GATA2, GATM, GLB1L2, GNG10, GPD1L, GPSM2, GSTT1, HADH,
HAL, HAMP, HBB, HDAC6, HEBP1, HELLS, HGSNAT, HLA-DPB1, HLA-DQB1, HLF, HOMER2, HP, HPN, HSD11B1, HSD17B4, HYOU1, ICMT, IDH2, IGF1, IGFBP1, IGFBP2, IMPA2, INPP5A, IPO9, ITIH3,
KANK2, KAZN, KCND3, KDM5D, KHK, KIF20A, KLK2, KLK3, LBR, LIG1, LMNB1, LPCAT1, LTBP3, LYZ, MAOA, MAZ, MCM5, METRN, MGP, MLF2, MPZL2, MYCL, MYO5C, NAGA, NDRG3,
NIPSNAP2, NKX3-1, NLGN4X, NMU, NRGN, NUCKS1, NUMA1, NUSAP1, OGFOD3, OLFM1, OLFM4, OTUD3, P4HB, PBX1, PCCB, PCP4, PDE2A, PER3, PGC, PHB2, PIMREG, PIN1, PLAAT1, POLD2, POLR2L,
PPP1R3C, PRDX2, PRKAR1A, PRKCB, PSRC1, PTPN13, RAB13, RAD23B, RDH11, RERE, RNF130, RNF167, RPA1, RPS4Y1, RPS6KA2, RTN1, RXRA, SCAND1, SCARA3, SCML1, SCNN1A, SEMA4C, SERPIND1, SERPINF2, SFTPA2,
SFTPC, SLC19A1, SLC24A3, SLC25A11, SLC27A5, SLC2A4RG, SLC37A4, SLC3A1, SLCO1B3, SMARCA1, SMARCD2, SORD, SPC25, SRPRA, SSBP2, ST6GAL1, STEAP3, SUOX, SYBU, TACSTD2, TARDBP, TBC1D9, TBL1X, TFPI, TGFBI,
TGM2, THAP7, THYN1, TIMELESS, TM7SF2, TMSB15A, TMT1A, TNS1, TPSAB1, TRIM28, TRMT5, UCP2, USP9Y, VKORC1, VWA1, WFDC2, WNT5A, ZBTB18, ZCCHC24, ZFP36L1

Down-regulated or lower (243):
ABHD4, ABLIM1, ACTA2, ADM, AKR1B10, ANGPT1, ANK2, ANXA1, AOC1, AREG, ARL14, ASS1, ATF3, ATP6V1C1, BAMBI, BCL2A1, BEX3, BEX4, BMP2, BTG1, CA2, CA4, CARMIL1, CASP7, CCN1,
CCN2, CD59, CD69, CDH17, CEACAM1, CEACAM5, CEACAM6, CEACAM7, CEBPG, CEMIP, CHGB, CHP1, CLCA4, CLIC5, CLTB, CNTN1, COG5, COG7, COL10A1, COL11A1, COL5A2, CRYAB, CST1, CTSD, CXCL10,
CXCL5, CXCL8, DDIT3, DEPP1, DLC1, DNAJB2, DSG3, DSP, ECM1, EDN1, EGR1, EGR2, EIF2S3, EMP1, EPS8L2, ETHE1, EVI2A, F2RL1, FABP4, FABP5, FAR2, FGF1, FGF9, FGFBP1, FN1,
FNDC3B, FXYD3, GABRP, GADD45A, GATA6, GBP2, GCNT3, GJA1, GOLT1B, GPA33, GPRC5A, GPX2, GUCA2A, HBEGF, HEPH, HMGCS2, HOPX, HSD11B2, HSP90AA1, HSPA1A, HSPA2, HTR2B, HTRA1, ID3, IER5,
IFI27, IFI44L, IFI6, IFIT1, IFIT3, IFRD1, IKBKE, IL32, IMPA1, INHBA, INPP4B, IRF1, IRF6, ISG15, ISG20, JUNB, KLF4, KLF5, KLF6, KLF9, KLHL24, KLK10, KRT14, KRT16, KRT17,
KRT20, KRT5, KRT6A, LGALS4, LMCD1, LRRC8D, LRRN3, LXN, MAFF, MAGEA3, MAGEA6, MAP1LC3B, MAP7, MARCKS, MCL1, MFAP5, MLLT3, MMP1, MMP11, MS4A12, MUC13, MVP, MX1, MYO1B, NEDD9,
NMD3, NPR3, NRCAM, OASL, OPTN, PALLD, PAPSS2, PARP12, PCK1, PERP, PI3, PIM1, PKP2, PLAC8, PLAU, PMAIP1, POSTN, PTGER4, PTP4A1, PTPN7, PTX3, RAB1A, RAI14, RALA, RASGRP3,
RBM34, RCAN1, RELB, RFTN1, RGCC, RGS1, RGS13, RGS4, RHOBTB3, RHOF, RIPK2, RND3, RRAGD, RSAD2, RTCA, RTN2, S100A10, S100A14, S100A7, S100A8, S100A9, S100P, SAMD9, SAT1, SERPINB1,
SERPINB2, SERPINB5, SFRP4, SGCE, SIK1, SLC12A2, SLC2A5, SLC38A1, SLN, SMC1A, SNAI2, SPINK2, SPRR1A, SPRR1B, SPRR3, SSR3, SWAP70, TAGLN, TFRC, THBS1, THBS2, TIMM22, TIMP3, TIPARP, TM4SF1,
TMEM140, TNFSF4, TNIP1, TNNC1, TOX, TPD52, TRIM16, TRIM29, TSPAN8, TTN, TUBB2A, TUBB2B, TUFT1, UBE2L6, UPP1, XAF1, ZG16, ZNF706
